# CPC006 TYKNU 6H-parthenolide-10.0

Organism: Homo sapiens
Source: Enrichr library LINCS L1000 Chem Pert
Set type: genes differentially expressed after treatment with a drug or compound
Resource: https://clue.io/

Up-regulated or higher (67):
- ACTB (actin beta)
- PPP6R1 (protein phosphatase 6 regulatory subunit 1)
- SRCAP (Snf2 related CREBBP activator protein)
- TANC2 (tetratricopeptide repeat, ankyrin repeat and coiled-coil containing 2)
- CPA2 (carboxypeptidase A2)
- PTK2B (protein tyrosine kinase 2 beta)
- KDM4A (lysine demethylase 4A)
- IGHM (immunoglobulin heavy constant mu)
- ANKRA2 (ankyrin repeat family A member 2)
- NR0B2 (nuclear receptor subfamily 0 group B member 2)
- CLOCK (clock circadian regulator)
- NRXN2 (neurexin 2)
- HSPH1 (heat shock protein family H (Hsp110) member 1)
- RAB2A (RAB2A, member RAS oncogene family)
- MGRN1 (mahogunin ring finger 1)
- PWP1 (PWP1 homolog, endonuclein)
- HUNK (hormonally up-regulated Neu-associated kinase)
- ARHGAP35 (Rho GTPase activating protein 35)
- ALDH3A2 (aldehyde dehydrogenase 3 family member A2)
- NPTN (neuroplastin)
- QTGAL (queuosine-tRNA galactosyltransferase)
- SYNE2 (spectrin repeat containing nuclear envelope protein 2)
- ACTL7A (actin like 7A)
- PRKAR1A (protein kinase cAMP-dependent type I regulatory subunit alpha)
- KCTD14 (potassium channel tetramerization domain containing 14)
- PLSCR3 (phospholipid scramblase 3)
- MELK (maternal embryonic leucine zipper kinase)
- HCG4B (HLA complex group 4B)
- LHFPL6 (LHFPL tetraspan subfamily member 6)
- INPP5B (inositol polyphosphate-5-phosphatase B)
- CLEC4A (C-type lectin domain family 4 member A)
- CDK16 (cyclin dependent kinase 16)
- POU3F2 (POU class 3 homeobox 2)
- KAT8 (lysine acetyltransferase 8)
- BTF3P11 (basic transcription factor 3 pseudogene 11)
- ARHGAP33 (Rho GTPase activating protein 33)
- ALDH6A1 (aldehyde dehydrogenase 6 family member A1)
- UTP25 (UTP25 small subunit processome component)
- EN1 (engrailed homeobox 1)
- CALU (calumenin)
- DBH (dopamine beta-hydroxylase)
- ABR (ABR activator of RhoGEF and GTPase)
- ANK1 (ankyrin 1)
- KCNJ12 (potassium inwardly rectifying channel subfamily J member 12)
- TALDO1 (transaldolase 1)
- NPPB (natriuretic peptide B)
- EID1 (EP300 interacting inhibitor of differentiation 1)
- NR0B1 (nuclear receptor subfamily 0 group B member 1)
- NOX4 (NADPH oxidase 4)
- CHD5 (chromodomain helicase DNA binding protein 5)
- ULK2 (unc-51 like autophagy activating kinase 2)
- CHD7 (chromodomain helicase DNA binding protein 7)
- DSG2 (desmoglein 2)
- CCL8 (C-C motif chemokine ligand 8)
- PATJ (PATJ crumbs cell polarity complex component)
- SLC35A1 (solute carrier family 35 member A1)
- IL17RC (interleukin 17 receptor C)
- KLHL21 (kelch like family member 21)
- KIF25 (kinesin family member 25)
- AKAP9 (A-kinase anchoring protein 9)
- OGFOD2 (2-oxoglutarate and iron dependent oxygenase domain containing 2)
- TGFB2 (transforming growth factor beta 2)
- DNTTIP2 (deoxynucleotidyltransferase terminal interacting protein 2)
- NOX5 (NADPH oxidase 5)
- LILRA5 (leukocyte immunoglobulin like receptor A5)
- NUCB1 (nucleobindin 1)
- COX7C (cytochrome c oxidase subunit 7C)

Down-regulated or lower (69):
- AGL (amylo-alpha-1,6-glucosidase and 4-alpha-glucanotransferase)
- AKIRIN2-AS1
- AKR1A1 (aldo-keto reductase family 1 member A1)
- AKR1C3 (aldo-keto reductase family 1 member C3)
- ANGPT2 (angiopoietin 2)
- APMAP (adipocyte plasma membrane associated protein)
- ARHGAP25 (Rho GTPase activating protein 25)
- ARMC1 (armadillo repeat containing 1)
- ARMH3 (armadillo like helical domain containing 3)
- ATP2B1 (ATPase plasma membrane Ca2+ transporting 1)
- ATXN10 (ataxin 10)
- B4GALT3 (beta-1,4-galactosyltransferase 3)
- BAHCC1 (BAH domain and coiled-coil containing 1)
- BCL2L10 (BCL2 like 10)
- BCL7A (BAF chromatin remodeling complex subunit BCL7A)
- BECN1 (beclin 1)
- BOP1 (BOP1 ribosomal biogenesis factor)
- C2 (complement C2)
- CALM1 (calmodulin 1)
- CAPG (capping actin protein, gelsolin like)
- CAPZB (capping actin protein of muscle Z-line subunit beta)
- CCHCR1 (coiled-coil alpha-helical rod protein 1)
- CCL18 (C-C motif chemokine ligand 18)
- CDC14B (cell division cycle 14B)
- CDK5RAP3 (CDK5 regulatory subunit associated protein 3)
- CEACAM3 (CEA cell adhesion molecule 3)
- CENPS (centromere protein S)
- CERS4 (ceramide synthase 4)
- COG7 (component of oligomeric golgi complex 7)
- CPS1 (carbamoyl-phosphate synthase 1)
- CYP2A6 (cytochrome P450 family 2 subfamily A member 6)
- DNPH1 (2'-deoxynucleoside 5'-phosphate N-hydrolase 1)
- DPY19L2P2 (DPY19L2 pseudogene 2)
- DRP2 (dystrophin related protein 2)
- DUSP4 (dual specificity phosphatase 4)
- ECD (ecdysoneless cell cycle regulator)
- ENDOU (endonuclease, poly(U) specific)
- ENPP1 (ectonucleotide pyrophosphatase/phosphodiesterase 1)
- ETF1 (eukaryotic translation termination factor 1)
- GATA2 (GATA binding protein 2)
- HCN2 (hyperpolarization activated cyclic nucleotide gated potassium and sodium channel 2)
- HFE (homeostatic iron regulator)
- HLA-DRA (major histocompatibility complex, class II, DR alpha)
- IKBKB (inhibitor of nuclear factor kappa B kinase subunit beta)
- IL6ST (interleukin 6 cytokine family signal transducer)
- JADE2 (jade family PHD finger 2)
- KNOP1 (lysine rich nucleolar protein 1)
- KYAT3 (kynurenine aminotransferase 3)
- LRRC15 (leucine rich repeat containing 15)
- LSR (lipolysis stimulated lipoprotein receptor)
- MAPKAPK2 (MAPK activated protein kinase 2)
- MOG (myelin oligodendrocyte glycoprotein)
- MTERF3 (mitochondrial transcription termination factor 3)
- NOP14-AS1 (NOP14 antisense RNA 1)
- OR10J1 (olfactory receptor family 10 subfamily J member 1)
- PGRMC1 (progesterone receptor membrane component 1)
- PPAT (phosphoribosyl pyrophosphate amidotransferase)
- PPID (peptidylprolyl isomerase D)
- RAI14 (retinoic acid induced 14)
- SCYL3 (SCY1 like pseudokinase 3)
- SH3BP5 (SH3 domain binding protein 5)
- SKP1 (S-phase kinase associated protein 1)
- SMNDC1 (survival motor neuron domain containing 1)
- STAT5B (signal transducer and activator of transcription 5B)
- TCF7 (transcription factor 7)
- TMEM230 (transmembrane protein 230)
- WDR83OS (WD repeat domain 83 opposite strand)
- ZNF83 (zinc finger protein 83)
- ZNF862 (zinc finger protein 862)
